# CPC019 A375 6H-BRD-A00420644-10.0

Organism: Homo sapiens
Source: Enrichr library LINCS L1000 Chem Pert
Set type: genes differentially expressed after treatment with a drug or compound
Resource: https://clue.io/

Up-regulated or higher (46):
AOX1 ARL4A ASAH1 BCKDK BTF3P11 C5 CDH3 CSF2RA DMWD ELAVL2 ENC1 ENTREP3 EPOR EPS8 FAM114A2 FBLN1 FLNA FLT1 FOXRED2 GRID2 GRIK1 GYS1 HCG4B HSD17B11 HSPH1
HTR3A IGHM ITCH MAPRE3 MNAT1 MTERF3 PSMA7 PTK2B REX1BD RINT1 SGF29 SLC27A3 SYNGR3 TCERG1 UBQLN2 URI1 ZNF10 ZNF93 ZNHIT1 ZNRF4 ZRSR2

Down-regulated or lower (9):
AAGAB ADCK2 APBB3 CALY CTTN PRUNE1 SYNRG TMEM97 USP22
